Daptomycin_SW 1088
Homo sapiens, Harmonizome dataset Tahoe Therapeutics Tahoe 100M Perturbation Atlas

Daptomycin perturbation in SW 1088 cell line (Tahoe Therapeutics)

Set type: drug perturbation
Association: gene-drug perturbation associations by differential expression of gene following drug perturbation
Measurement: gene expression by RNA-seq

Increased expression (100):
COL6A3, CDH13, AKAP12, CADM1, ZSWIM6, ELL2, MYH9, UBR5, IGFBP3, MACF1, TRIO, PARD3, GBE1, ZFAND3, SMG1, BIRC6, PTGES2, NFAT5, ITGA5, VEGFC, SBF2, TFG, HNRNPDL, COG6, PRRC2C,
NDRG1, ITGA2, TPM3, RSRC2, AKT3, USP47, CD109, NSMCE2, EDIL3, WDFY2, PLOD2, CCDC14, COG5, USP37, EEF2, LRRFIP1, ESYT2, SMC3, APLP2, SLC4A7, GPC6, WDR43, HNRNPH1, TRPM7, MMAB,
MRPS6, VPS41, CTBP2, EIF4G1, DNAJC5, ARRDC3, TBC1D22A, NPM1, ANKRD17, ERBIN, FAM219A, KYNU, MSN, SF3B1, PHC3, ADM, CLASP2, ADAMTS6, ALCAM, SBNO1, TOP1, DENND5A, ACBD3, HIPK2, COPA,
EXOC4, ZNF451, SPOCK1, CCNL1, CCNT2, BASP1, TPR, PHF14, TMEM132D, MYOF, MYLK, HNRNPU, PLCB1, RASSF8, EXT1, PDXDC1, EIF5, ITSN1, NSD3, NCAPG2, UGGT1, SPAG9, RANBP2, UBR4, TEX10

Decreased expression (100):
- GAPDH (glyceraldehyde-3-phosphate dehydrogenase)
- HSPA5 (heat shock protein family A (Hsp70) member 5)
- MT2A (metallothionein 2A)
- HLA-B (major histocompatibility complex, class I, B)
- TMSB10 (thymosin beta 10)
- TGFBI (transforming growth factor beta induced)
- VIM (vimentin)
- FTL (ferritin light chain)
- FN1 (fibronectin 1)
- MT1X (metallothionein 1X)
- RABGEF1 (RAB guanine nucleotide exchange factor 1)
- SERPINE2 (serpin family E member 2)
- B2M (beta-2-microglobulin)
- HSP90B1 (heat shock protein 90 beta family member 1)
- F3 (coagulation factor III, tissue factor)
- CALD1 (caldesmon 1)
- EIF1 (eukaryotic translation initiation factor 1)
- HLA-C (major histocompatibility complex, class I, C)
- COL1A2 (collagen type I alpha 2 chain)
- SDC4 (syndecan 4)
- LOXL2 (lysyl oxidase like 2)
- PRSS23 (serine protease 23)
- COL1A1 (collagen type I alpha 1 chain)
- MEF2A (myocyte enhancer factor 2A)
- GCC2 (GRIP and coiled-coil domain containing 2)
- TFPI (tissue factor pathway inhibitor)
- RPL34 (ribosomal protein L34)
- GLIS3 (GLIS family zinc finger 3)
- TIMP3 (TIMP metallopeptidase inhibitor 3)
- TFPI2 (tissue factor pathway inhibitor 2)
- NAMPT (nicotinamide phosphoribosyltransferase)
- LOC112694756 (uncharaterized LOC112694756)
- TPT1 (tumor protein, translationally-controlled 1)
- LGALS1 (galectin 1)
- H3-3B (H3.3 histone B)
- CYP1B1 (cytochrome P450 family 1 subfamily B member 1)
- RTN4 (reticulon 4)
- POLR2A (RNA polymerase II subunit A)
- S100A6 (S100 calcium binding protein A6)
- ENO1 (enolase 1)
- ZMYND8 (zinc finger MYND-type containing 8)
- SLC16A1 (solute carrier family 16 member 1)
- S100A10 (S100 calcium binding protein A10)
- LDHA (lactate dehydrogenase A)
- PRELID2 (PRELI domain containing 2)
- LUC7L2 (LUC7 like 2, pre-mRNA splicing factor)
- FTH1 (ferritin heavy chain 1)
- P4HA2 (prolyl 4-hydroxylase subunit alpha 2)
- CALU (calumenin)
- ASH1L (ASH1 like histone lysine methyltransferase)
- ERO1A (endoplasmic reticulum oxidoreductase 1 alpha)
- ZC3HAV1 (zinc finger CCCH-type containing, antiviral 1)
- TMEM158 (transmembrane protein 158)
- ANXA2 (annexin A2)
- TENT5A (terminal nucleotidyltransferase 5A)
- COL6A2 (collagen type VI alpha 2 chain)
- WSB1 (WD repeat and SOCS box containing 1)
- RRBP1 (ribosome binding protein 1)
- CAV1 (caveolin 1)
- PGK1 (phosphoglycerate kinase 1)
- TAX1BP1 (Tax1 binding protein 1)
- TOP2A (DNA topoisomerase II alpha)
- PTPRF (protein tyrosine phosphatase receptor type F)
- WTAP (WT1 associated protein)
- ECE1 (endothelin converting enzyme 1)
- UBE2D3 (ubiquitin conjugating enzyme E2 D3)
- HIP1 (huntingtin interacting protein 1)
- RPL27A (ribosomal protein L27a)
- RPS24 (ribosomal protein S24)
- RPL28 (ribosomal protein L28)
- ANKRD12 (ankyrin repeat domain 12)
- S100A9 (S100 calcium binding protein A9)
- RPS14 (ribosomal protein S14)
- FAM20C (FAM20C golgi associated secretory pathway kinase)
- NOP58 (NOP58 ribonucleoprotein)
- ITGA3 (integrin subunit alpha 3)
- RARS1 (arginyl-tRNA synthetase 1)
- ANXA5 (annexin A5)
- RPLP2 (ribosomal protein lateral stalk subunit P2)
- RPL11 (ribosomal protein L11)
- NUCKS1 (nuclear casein kinase and cyclin dependent kinase substrate 1)
- GNAS (GNAS complex locus)
- KHDRBS1 (KH RNA binding domain containing, signal transduction associated 1)
- CSNK1A1 (casein kinase 1 alpha 1)
- AHNAK (AHNAK nucleoprotein)
- HSP90AA1 (heat shock protein 90 alpha family class A member 1)
- RPL35A (ribosomal protein L35a)
- SEMA5A (semaphorin 5A)
- RPL26 (ribosomal protein L26)
- SLC6A6 (solute carrier family 6 member 6)
- WASF2 (WASP family member 2)
- SFTPA2 (surfactant protein A2)
- ARL6IP1 (ARL6 interacting reticulophagy regulator 1)
- PTPN12 (protein tyrosine phosphatase non-receptor type 12)
- MAP4 (microtubule associated protein 4)
- EGR1 (early growth response 1)
- GNAI2 (G protein subunit alpha i2)
- RPL36 (ribosomal protein L36)
- KDM5B (lysine demethylase 5B)
- FNDC3B (fibronectin type III domain containing 3B)
